Set: PC12 Htt-Q74 Vs PC12 Htt-Q23 Upon 36 H Of Induction PMID28499347
Species: Homo sapiens
Database: Enrichr library HDSigDB Human 2021
Study: PMID:28499347
Set type: gene signatures collected for Huntington's disease research
Resource: https://www.hdinhd.org/

Genes (42):
ORM1, KRT18, SERPINE1, MCUB, HMGCS2, DGKH, GJB5, MYCN, BMP2, ASPHD2, H2BC11, TMEM51, PI16, PLCD3, GADD45B, LGALS3, TM4SF1, ORM2, SPARC, KIF26A, TESC, FOS, ID1, DAPK2, RBP4,
PNOC, TIPE2, STON2, BDH1, BTG2, A4GALT, CFAP53, SPAG1, KIF26B, PEX5L, TM4SF4, DAGLB, CRYM, FGL2, HES1, PLK3, GCH1
